Gene list: CPC019 VCAP 6H-BRD-K30523950-10.0
Species: Homo sapiens
Database: Enrichr library LINCS L1000 Chem Pert
Set type: genes differentially expressed after treatment with a drug or compound
Resource: https://clue.io/

Up-regulated or higher (22):
ADH5, ALDH9A1, ALDOA, AMZ2, ASRGL1, BATF, C5, CA14, CCNH, CHRDL1, CLEC1B, DSG2, EYA2, FAM13B, GNB5, GRID2, HHLA1, ITGAE, NOTCH1, OGT, PIK3C3, PRPF4

Down-regulated or lower (31):
TAF6 DNAL4 CAPRIN1 PTPN21 BMP3 NPAS2 EID1 DKK3 RNMT TEX10 CAPNS1 ATP9A KLK13 ALDH3A2 DMP1 FUBP1 NRG1 ERG28 COMMD8 COCH IQSEC3 APBB2 CEP85 PRAMEF11 OR10J1
CACNA1I ZNF148 DDX31 NCK1 CDC42EP4 XK
